Organism: Rattus norvegicus
Source: Enrichr library DrugMatrix
Set type: genes differentially expressed in rat or human cells and tissues after a compound
Resource: https://ntp.niehs.nih.gov/drugmatrix/

Up-regulated or higher (296):
Col18a1, Papss1, Dnajc3, Mlycd, Camk1, Pth2r, UGT1A6, Baat, Herpud1, Apoa1, Isoc2b, RGD1309362, Rps6, Fgb, Akr1c14, Rapsn, Selenop, Smad5, Psmb10, Bet1, Tln2, Cavin3, Hand1, Mgst1, Hmga2,
Sdf2l1, P4hb, Khk, Crot, Lamtor1, Srd5a1, Ndufv2, Rpl12, Copb2, Pklr, Ccr5, Hadhb, Acsl1, Vps51, Rpl10, Adra1b, Plg, Pbld1, Pgrmc2, Ybx1, Ghdc, Nptxr, Npm1, Havcr1, Igfbp3,
Cope, Serpina3c, Scarb1, C3, Ppdpf, Sult2a1, Ppcs, Arf5, Hacl1, Cldn3, Asic3, Psma1, Ube2b, Abhd14b, Pxmp4, Pmvk, Ugt2b15, Serpina11, Reep6, Cycs, Lrp11, Mst1, Mag, Tmem14c, Sccpdh,
Tpsb2, Fbp1, Jun, Tmbim6, Tnfrsf9, Pip5k1c, Faap24, Gdf15, Pgk1, Banf1, Rpl10a, Rpsa, Ctsd, Psmc4, Cela1, Folr1, Mrps5, Dohh, Dapk1, Lactb2, Asxl1, Gadd45a, Pfdn1, Gldc, Pcsk7,
Tm4sf4, Bola1, Tnfsf12, Ppp1cc, Pemt, Foxa3, Hsd17b2, Psmd3, Csrp1, G0s2, Glmp, Cmbl, Inhbe, Fahd1, Apoc1, Slc2a2, Kdelr1, G6pc1, Abi1, Ldhal1, Slpi, Kmt2b, Rps5, Ibsp, Selenow,
Rnf139, Id3, Fam111a, Srsf11, Cox7a2l, Mtor, Rpl39, Ppm1f, Psma4, Isca1, Plaat3, Gda, Tacr1, Fabp1, Ptgis, Serpini2, P2rx2, Chrac1, Ephx2, Abhd8, Pabir1, Apoa2, Acads, Uox, Nlgn2,
Canx, Prph, Ephx1, Il1rap, Msrb1, Suclg1, Cyp8b1, Rps15, C5h1orf210, Popdc2, Pcmtd2, Mpnd, Ehhadh, Csad, Uqcrh, Hpn, Pdia4, Ca3, Tars1, Amacr, Slc3a2, Vamp4, Eif4a1, Perp, Prdx2,
Hsd17b10, Btg2, Serpina3m, Atp5f1d, Unc5a, Cyp2a2, Tmem141, Sigmar1, Hoga1, Pgrmc1, Crat, Sars1, Cyp1b1, Mgat3, Vps29, Prdx1, Psph, Clec4f, Ppp4r3a, Cox7b, Hspb8, Mmp2, Tmem223, Alb, Hspb3,
Psmb3, Pecr, Ndufb10, Mrps16, Rpl29, Hebp1, Gnb1, Tsku, Tsc22d1, Atp5mf, Hsd17b12, Dmac1, Slc27a2, Mbl1, Slc44a4, Psma5, Abcc6, Myh9, Capn15, Orm1, Haao, Ctsc, Ubqln1, Lcat, Acsm2,
G6pd, Slc25a20, Glod5, Tnf, Lamp1, Bsg, Abcb6, Fth1, Slc25a33, Ttn, Btf3, Pex11a, Cyp3a23-3a1, Pld2, Chst10, Cyp4f6, Adora3, Cebpa, C4bpa, Proc, Taldo1, Adtrp, Psme1, Cib1, Sert1,
Slc6a13, Tmem150a, Gsta3, Dusp2, Cpq, Pdk1, Prdx4, Nsa2, Ak2, Apoe, Nedd4, Azgp1, Asgr2, Sparc, Selenbp1, Acox1, Rps19, Tat, Cfi, Katnbl1, Sdf4, Nupr1, Rps11, Vkorc1, C5l1,
Commd6, Rnf5, Mgat1, Ces1c, Gstt1, Pdk4, Shmt2, Rpl32, Cpt2, Calm2, Comt, Cyp3a18, Iah1, Slc25a30, Cyp2c22, Retsat, Arl1, Asns, Ube2l6, Tuba1b, Rnaset2

Down-regulated or lower (304):
Sult1a1, Acat1, Pfkfb1, Ppa1, Coa5, C9, Acox2, Abhd2, Rbbp7, Nipsnap3a, Smpd1, Cdh1, Serpina10, Cyp1a2, Cd302, Lyplal1, Ubl3, Pon1, Hp, Pdia3, Gnmt, Mvk, Ei24, Lman1, Cdo1,
Gchfr, Sod2, Gys2, Ankrd46, C1qbp, Rnase4, Acsl4, Cyp2e1, Ammecr1l, Rps17, Slc40a1, Osgin1, Psma6, Dgat2, Anapc5, Cnpy3, Lrpprc, Sub1, Pgap6, Nap1l4, Stac3, Akr1a1, Stard7, Cnppd1, Hsd3b7,
Atp5pb, Bkgd, Ivns1abp, Cpt1a, Adh1c, Ap2m1, Tspan31, Uqcrc2, Cul3, Cdc42, Arf4, Bzw1, Acadl, Auh, Hmgn1, Serpind1, Aadat, Lypla2, Wfdc2, RGD1564906, Erlin1, Itih4, Dnpep, Tmem183a, Vegfa,
Ugdh, Churc1, Sult1e1, Osbpl9, Txndc12, Aadac, Aldh3a2, Akr7a3, Ccl22, Tmem205, Upb1, HSD3B, Mrps30, Cltc, Aox1, Rpl18, Wdr83os, Cnn3, Clp1, Adss2, Ccdc47, Nipsnap1, Kat2b, Tmed9, Icam1,
Pcbp1, Timm23, Egfr, Rarres2, Gamt, Hspa8, Nfib, Mogs, Thap3, Sf3b2, Akr1d1, Pnp, Cdc50a, Cyb5a, Arg1, Tmem176a, Slc19a2, Urah, Apoa5, Kynu, Depp1, Arcn1, Asgr1, Mat1a, Prkd3,
Cyp7a1, Glyatl2, Rrp7a, Slc22a18, Bri3, Tspan12, Cuta, Atp5mc2, Rcbtb2, Gdi2, Cp, Ebpl, Tram1, Atp6v1f, Pah, Selenof, Atp5f1c, Alad, Gstm1, Plpp3, Atp6ap2, Rpl6, Use1, Atp5f1a, Ahcy,
Rnf10, Atp5mc3, Secisbp2l, Rab29, Hao2, Tmed7, Selenoi, Phb2, Dlc1, Mrfap1, Mtch2, Mpc1, Lrp1, Ndufa3, Acaa2, Urod, Map2k5, Itih3, Ppp1r3c, Apcs, Tmem256, Hsd17b6, Rnf19a, Wdr13, Ndufb11,
Gsr, St3gal6, Ddc, Ddx6, Pccb, Serp1, Cept1, Adi1, Atp6v1a, Park7, Spcs3, Lsm14a, RGD1565157, C13h1orf115, Xpo7, Gsta2, Larp4b, Snx3, Mdh2, Cpne3, Vtn, Fam91a1, Pnrc1, Cpeb4, Fmo1,
Uso1, Abcb11, Slco2b1, Cyp2c6, Ctsh, Clpx, Pon2, Amfr, Etf1, Itpa, C2, Tcp1, Sod1, Gk, Bckdhb, Nrep, RGD1565889, Sdcbp, Syvn1, Skap2, Pfdn5, Adora1, Plau, Chmp5, Timm8a1,
Xylb, Fabp7, Pigr, Wdr11, Pacc1, Spp2, Nsdhl, Cdv3l1, Mrpl43, Psmb7, Mfsd2a, Gc, Cxcl12, Cisd1, Pttg1ip, Pck1, Dync1li2, Txn1, Srsf5, Zfand6, Sptbn1, Insig2, F10, Stap2, Cideb,
Dpys, Mxd4, Akap4, Pyroxd2, Gucy1b2, Atp6v0b, Cpb2, Cyp2c11, Fbxo9, Vdac3, Ldha, Serpina3n, Pgam1, Aifm1, Anapc11, Acp2, Trappc13, Tsen34, Sdhb, Ethe1, Hnrnpk, Sc5d, Dhtkd1, Glul, Rad23b,
Aldh6a1, Mtarc2, Isca2, Hadh, Decr1, Marchf6, Zfp36l1, Hrg, Tgoln2, Ufsp2, Serping1, Fads1, Smim14, Nme2, Pxmp2, Tpt1, Ftcd, Plbd2, Maob, Eif5, Tmem50a, Stt3b, Swi5, Lamtor2, Commd5,
Esd, Derl1, Vdac2, Gbe1

Set: Bis(2-Ethylhexyl)Phthalate-100 mg/kg in Corn Oil-Rat-Liver-0.25d
